Set: Epirubicin (hydrochloride)_RPMI-7951
Species: Homo sapiens
Database: Harmonizome dataset Tahoe Therapeutics Tahoe 100M Perturbation Atlas
Description: Epirubicin (hydrochloride) perturbation in RPMI-7951 cell line (Tahoe Therapeutics)
Set type: drug perturbation
Association: gene-drug perturbation associations by differential expression of gene following drug perturbation
Measurement: gene expression by RNA-seq

Increased expression (100):
MT2A, CENPF, VIM, GAPDH, ZNF292, SMC4, TOP2A, HSP90AB1, MKI67, TPX2, RTN4, ANLN, TFG, RBM39, GOLGA4, SEPTIN7, KMT2E, NUCKS1, XPO1, PABPC1, ARL6IP1, DIAPH3, RBPJ, MSN, CENPE,
ECT2, H1-0, HMGB2, SNAP25, NOP58, UBR5, UBA6, HIF1A, RNF24, EYA1, RNF145, SGO2, NAMPT, ICAM1, SETD5, OGA, GARS1, EEF2, ELL2, CKAP2, PRC1, PPME1, RPS6, BHLHE40, BCLAF1,
CTNNB1, PRRC2C, DSTN, FTH1, KIF4A, NUP58, WAC, CALM2, LCORL, PPP2R2A, PUM2, HNRNPA2B1, INSIG2, LUC7L3, UBE2C, CKAP5, YEATS2, PCBP2, NUSAP1, QKI, BRWD3, FAM13A, RAD21, PNISR, USP3,
MIS18BP1, TAF1D, KIF5B, YBX1, PKM, MATR3, RAD23B, GPCPD1, TNKS, NPM1, PTPN14, KIF20B, ZNF148, HNRNPA1, FOXJ3, TBL1XR1, HELZ, RPS2, SYNCRIP, TMF1, PGK1, PTBP2, ACBD3, HUWE1, TUBA1B

Decreased expression (100):
- HLA-B (major histocompatibility complex, class I, B)
- TIMP3 (TIMP metallopeptidase inhibitor 3)
- PSD3 (pleckstrin and Sec7 domain containing 3)
- COL1A2 (collagen type I alpha 2 chain)
- B2M (beta-2-microglobulin)
- SPARC (secreted protein acidic and cysteine rich)
- COL1A1 (collagen type I alpha 1 chain)
- CDH13 (cadherin 13)
- FTL (ferritin light chain)
- EXT1 (exostosin glycosyltransferase 1)
- IFI6 (interferon alpha inducible protein 6)
- ITPR1 (inositol 1,4,5-trisphosphate receptor type 1)
- SP100 (SP100 nuclear body protein)
- HSP90B1 (heat shock protein 90 beta family member 1)
- AGAP1 (ArfGAP with GTPase domain, ankyrin repeat and PH domain 1)
- TGFBI (transforming growth factor beta induced)
- IGFBP3 (insulin like growth factor binding protein 3)
- TPT1 (tumor protein, translationally-controlled 1)
- IER3 (immediate early response 3)
- SERPINE1 (serpin family E member 1)
- HLA-A (major histocompatibility complex, class I, A)
- APCDD1L (APC down-regulated 1 like)
- HDAC9 (histone deacetylase 9)
- ABL2 (ABL proto-oncogene 2, non-receptor tyrosine kinase)
- TFPI2 (tissue factor pathway inhibitor 2)
- MAGI2 (membrane associated guanylate kinase, WW and PDZ domain containing 2)
- ASPH (aspartate beta-hydroxylase)
- CXCL8 (C-X-C motif chemokine ligand 8)
- LOC102724023 (glutamine amidotransferase class 1 domain containing 3B)
- EGR1 (early growth response 1)
- NAV1 (neuron navigator 1)
- FN1 (fibronectin 1)
- LOXL2 (lysyl oxidase like 2)
- KCNMA1 (potassium calcium-activated channel subfamily M alpha 1)
- FAM20C (FAM20C golgi associated secretory pathway kinase)
- COL6A1 (collagen type VI alpha 1 chain)
- ZBTB38 (zinc finger and BTB domain containing 38)
- COL5A1 (collagen type V alpha 1 chain)
- HLA-C (major histocompatibility complex, class I, C)
- IL1B (interleukin 1 beta)
- INHBA (inhibin subunit beta A)
- NPAS2 (neuronal PAS domain protein 2)
- FRMD4A (FERM domain containing 4A)
- NDRG1 (N-myc downstream regulated 1)
- ARL4C (ARF like GTPase 4C)
- PALM2AKAP2 (PALM2 and AKAP2 fusion)
- RPL35A (ribosomal protein L35a)
- IFIH1 (interferon induced with helicase C domain 1)
- ZC3HAV1 (zinc finger CCCH-type containing, antiviral 1)
- RABGEF1 (RAB guanine nucleotide exchange factor 1)
- EML5 (EMAP like 5)
- SQSTM1 (sequestosome 1)
- LPP (LIM domain containing preferred translocation partner in lipoma)
- TPM1 (tropomyosin 1)
- LRRFIP1 (LRR binding FLII interacting protein 1)
- GLIS3 (GLIS family zinc finger 3)
- ZSWIM6 (zinc finger SWIM-type containing 6)
- HLA-E (major histocompatibility complex, class I, E)
- PARP14 (poly(ADP-ribose) polymerase family member 14)
- GBE1 (1,4-alpha-glucan branching enzyme 1)
- EIF4G3 (eukaryotic translation initiation factor 4 gamma 3)
- HPCAL1 (hippocalcin like 1)
- CEMIP (cell migration inducing hyaluronidase 1)
- ACTG1 (actin gamma 1)
- INTS6 (integrator complex subunit 6)
- PLOD1 (procollagen-lysine,2-oxoglutarate 5-dioxygenase 1)
- TMEM178B (transmembrane protein 178B)
- RALY (RALY heterogeneous nuclear ribonucleoprotein)
- PITPNC1 (phosphatidylinositol transfer protein cytoplasmic 1)
- TNS3 (tensin 3)
- FHIT (fragile histidine triad diadenosine triphosphatase)
- EGFR (epidermal growth factor receptor)
- AKAP12 (A-kinase anchoring protein 12)
- RPL31 (ribosomal protein L31)
- ZMYND8 (zinc finger MYND-type containing 8)
- PLOD2 (procollagen-lysine,2-oxoglutarate 5-dioxygenase 2)
- PTPRG (protein tyrosine phosphatase receptor type G)
- ZBTB20 (zinc finger and BTB domain containing 20)
- CADM1 (cell adhesion molecule 1)
- MTSS1 (MTSS I-BAR domain containing 1)
- P4HA2 (prolyl 4-hydroxylase subunit alpha 2)
- ASAP1 (ArfGAP with SH3 domain, ankyrin repeat and PH domain 1)
- ZHX2 (zinc fingers and homeoboxes 2)
- IFITM3 (interferon induced transmembrane protein 3)
- IQCJ-SCHIP1 (IQCJ-SCHIP1 readthrough)
- VEGFA (vascular endothelial growth factor A)
- COL6A2 (collagen type VI alpha 2 chain)
- UBE2E2 (ubiquitin conjugating enzyme E2 E2)
- F3 (coagulation factor III, tissue factor)
- COL5A3 (collagen type V alpha 3 chain)
- SVIL (supervillin)
- IFI16 (interferon gamma inducible protein 16)
- VCL (vinculin)
- RAI14 (retinoic acid induced 14)
- IGFBP5 (insulin like growth factor binding protein 5)
- NREP (neuronal regeneration related protein)
- TPM4 (tropomyosin 4)
- ABCA1 (ATP binding cassette subfamily A member 1)
- MCL1 (MCL1 apoptosis regulator, BCL2 family member)
- PFKFB4 (6-phosphofructo-2-kinase/fructose-2,6-biphosphatase 4)
